Salvinorin-A
Homo sapiens, Enrichr library LINCS L1000 Chem Pert Consensus Sigs

Set type: genes differentially expressed after treatment with a drug or compound
Resource: https://maayanlab.cloud/sigcom-lincs/#/Download

Up-regulated or higher (248):
ABCB6, ABCC8, ACAT1, ACSL1, ADAR, ADCY1, ADH1B, AEBP1, AGRN, AGTR1, AKR1B1, AKR1C1, AKR1C2, AKR7A2, ALOX5, APOD, ARAP1, ARHGEF7, ARMCX2, ASCL1, ASRGL1, BAHCC1, BAZ2A, BCAM, BEX1,
BHLHE41, BICC1, BMS1, BRD8, BUB3, C4BPA, C7, CA12, CADM1, CASP10, CBX1, CCN3, CCNF, CCP110, CCR2, CDC42EP3, CDC7, CES1, CHD1L, CHD4, CHD7, CHST1, CHST15, CIT, CLDN10,
COL16A1, COL4A3, CP, CPB1, CRABP1, CRABP2, CREB1, CRISP3, CRISPLD2, CSRP1, CTBP2, CTSZ, CUTC, CYP1B1, CYP2A6, CYP4B1, DAPK1, DMXL2, DPYSL2, DTX4, DUSP6, E2F3, EDRF1, EIF3A, EIF4E2,
ELAC2, ELN, ESPL1, EXT1, FLRT3, FOLR1, FOXJ3, FUBP1, FXYD6, GAB2, GALNT14, GAPDH, GNG11, GPRC5B, GTSE1, GUSB, HIP1, HIP1R, HMGB1, HMGN3, HMGN5, HMMR, HNRNPA1, HOXC10, HOXC6,
HPN, HSPA1A, HSPA6, IFNAR2, IGFBP5, IKZF1, INAVA, IPO13, IPO9, KCNJ15, KCNJ16, KCNK3, KIF11, KIF14, KMT5B, KRT7, LAMP5, LDHB, LEF1, LILRB2, LPCAT1, LRP8, LRPPRC, LUC7L3, LY6E,
MAGEA12, MAGEA3, MAGEA6, MAGED1, MAMLD1, MAT2A, MCTP1, MGLL, MLPH, MPRIP, MTF2, MYB, MYH10, NCOR2, NEIL3, NFASC, NINJ2, NOTCH2NLA, NPTX2, NPY, NPY1R, NUP62, NUSAP1, NVL, OLFM1,
OXTR, PAFAH1B1, PAPSS2, PAX5, PAXIP1, PBX3, PCSK1N, PDE4DIP, PDE9A, PEG10, PFKM, PHLDB1, PIK3CD, PIMREG, PIP, PLA1A, PLCB3, PLCL2, PLEKHM1, PLXNB2, PNMA2, PNMA8A, PNN, POLD3, PPARG,
PPFIA1, PPP1R1A, PRKAR2B, PRRC2C, PTPRN2, PUF60, QPRT, RAB36, RAB38, RABGGTB, RBBP8, RBM26, RBM47, REC8, RGL1, RNF115, ROCK1, RPL10, RTN3, RUFY3, SCD, SCG5, SCGB2A2, SCRIB, SDC1,
SDHA, SEC11A, SEC24C, SF3B2, SHTN1, SLC43A3, SLCO3A1, SLCO4C1, SMARCC2, SMC1A, SNAP25, SNCA, SON, SOX13, SPAG16, SPINK1, SPP1, SRPX, STK10, SUCO, TAF15, TARDBP, THG1L, TIAM1, TIMM9,
TMEM97, TMPRSS3, TNNT1, TNS1, TOP2A, TPR, TRIB2, TRIO, TSPYL5, TYMP, UCP2, USP13, USP47, VDR, VTCN1, WDTC1, WT1, XYLT1, YKT6, ZBTB18, ZDHHC13, ZNF638, ZWINT

Down-regulated or lower (246):
SLC38A2 SLC16A1 TSC22D1 GPR37 MKNK2 ACTB TGIF1 DNAJA3 ACTG2 PPT1 MXI1 JUNB NDRG2 RAD23B LTF CEBPB ZG16 PTGDS BCL3 GZMB MPO CAV2 YPEL5 OSMR ZMAT3
IL15RA FABP7 KLHL21 EIF5A ZEB1 CALML5 TENT5C STK39 S100P DSG1 EFEMP1 TAP1 HBB MMP12 TSPAN8 LMO4 CXCL3 FCGBP CFAP20 CHI3L1 YAP1 KRT18 PTPRG CTSB CSTA
GRAMD2B NNMT HSD11B1 ALDH1A1 FERMT2 MYL6B PPP1R15A GBP1 IDE DENND5A SIK1 TUBB2A LYZ S100A2 CNN2 PLA2G2A HACD1 GBP2 SOX9 ROBO1 SERPINB1 SERPINA3 HPGDS IFITM1 GPM6B
TNFAIP3 IFRD2 TMEM158 HSPB8 PLOD2 MAP1LC3B BMP4 MAFF DNAJB9 CAPNS1 AVPI1 GLIPR1 PRPF4 CHPT1 RPP40 RNASET2 SELENOP SERPINI1 GDF15 WWTR1 MYLK C1S CST7 SMYD2 GLUL
ZNF586 CD55 CD34 F3 PLN LYRM4 NUPR1 CD99 CASP7 IFITM3 TPM2 PMAIP1 TFRC MMP9 TSPAN6 SLC26A3 TFPI ACTA2 S100A9 MCL1 RARRES1 MOCOS S100A8 GABARAPL1 KLF4
EDN3 ID1 ISG20 S100A10 P3H2 ITGA6 TF OSER1 CHMP5 ACYP2 MPC2 ELANE SERPINF1 BAALC CIAO3 MAP7 NDFIP1 GJA1 CXCL1 MMP3 TAGLN2 SPARCL1 TARBP1 PTCH1 PI3
IL6ST SRGN KLF5 MNDA CXCL2 HOPX CCNB1 ARID5B ANXA1 PCNA SCML1 RCAN1 KLF9 SLC5A6 POLR2I SOD2 FBN2 PLAC8 HSPB1 EHF NQO2 KRT15 STOM NCOA4 ACKR3
EMP1 ADAMDEC1 CXCL13 TCIM TSPAN5 CST3 DAXX PDLIM2 NRN1 FOSL1 ACSS3 ETHE1 PRF1 RNF167 PLAUR MAX ANKRD28 CDKN1A SELENOT CXCL8 BCL2A1 TPM4 FXYD3 SERPINE1 SLC31A2
ELL2 MAFB GADD45G TNC FGFR3 LOX PTP4A1 RSL24D1 LSM5 RELB MEP1A ABHD17A PLSCR4 OAZ1 RIPK2 ZC3H12A ZNF91 PLS3 ATF3 MAF SMAGP IL32 NR1H3 BAG2 CLU
PLPP3 HBD ASNS BSG MAB21L2 CITED2 RGS2 CNN3 AQP3 PERP HSPA2 PLBD1 PHLDA1 CFLAR ID3 CXCL5 AK1 KRT20 EIF5 TMEM230 RGCC
